Organism: Homo sapiens
Source: Harmonizome dataset LINCS L1000 CMAP CRISPR Knockout Consensus Signatures
Set type: gene perturbation
Association: gene-gene associations by differential expression of gene A following perturbation of gene B
Measurement: gene expression by L1000 assay

Increased expression (250):
FIS1, HSPB8, KRT18, HSPA1A, IRS2, PPARG, FXYD6, ISG15, TNFSF10, MYOF, COG7, HPGD, MEIS1, IFIT1, S100A4, AZGP1, ZKSCAN1, SCGB2A1, HOMER3, MGLL, ALDH1A1, TNNT1, PTN, TTN, EPB41L3,
DHRS2, LGALS3BP, NPIPB3, TNNC1, G6PD, TRIP6, CARD10, SPRY2, ARPC1B, TGM2, AUTS2, OAS1, LY6E, MSLN, FZD2, TJP2, EEF1A2, LGALS1, IER5, CX3CR1, IFIT3, PARP12, RXYLT1, FRY, ENPP2,
FGFR1, RGCC, SPATS2L, PEG10, ANO1, STK10, MUC16, HMGCS2, NXN, MX1, CLIP2, KLHL41, ANXA2, P2RX4, FLNA, PAFAH1B1, TENT5A, ACTC1, OXTR, CDS1, RHOF, FILIP1L, CAV1, SLIT2, APOD,
RFC2, MKNK1, CYP4B1, IFI27, PTGER4, FAM107A, PLK2, TENM3, LPCAT1, FSTL3, BMP2, RRAGA, RHOBTB3, WARS1, GAS6, SAMD4A, IFI44L, KMT5B, ITGAM, COL9A3, USP18, PDZD2, PDZK1, PDAP1, ANXA3,
DOCK9, RTN2, GPX3, MAGEA1, CD70, PPP1R9A, REEP1, ANXA6, DNAJB6, GSDME, GNA11, BSG, COL4A2, CGA, FMO2, FBN2, AMOTL2, NPTX2, MMP2, MS4A6A, CUL1, ASS1, APOBEC3B, IGF2BP3, NES,
ASRGL1, GPC3, TPBG, PIP, CST3, MBL2, PIK3C2B, YBX3, TADA2A, LYST, GALNT6, GRIA2, CAVIN3, ZNF652, NR4A3, MID1, RIN2, RGS2, CUX1, METRN, EMX2, ACSL1, MYH3, EIF4H, EGR2,
OAS3, SOX11, SNAP25, DNAJB2, NUDT9, SPON1, MACF1, NCALD, LDB3, MYL11, CSRP2, CALHM2, MXRA7, NOTCH2NLA, JAM3, GNAS, RNFT1, CAVIN1, AKR1C2, NIT1, TNNC2, MAGED2, LMNA, QPRT, ADGRG2,
BHLHE41, NCOR2, PPP1R15A, PLLP, MICAL3, TNNI2, DST, TMCC1, SLC25A6, MFAP2, ZDHHC11, TCTA, RABAC1, AKAP8L, TRAPPC3, PBX3, WDR45, C1QA, MITF, RRAD, DYNC1LI2, ARPC1A, CDA, HERC5, PSD4,
ALOX5AP, L1CAM, TDRD7, ACTA1, NKG7, FNBP1, ASXL2, CDC16, ADAR, ANKS1A, ZYX, NEFH, PLXNB2, TWIST1, PAN2, SIDT2, TFAP2C, NR4A2, KLF4, EGFL6, SLC39A6, FOLR1, LAMC2, SRRT, RELB,
CES1, TRIO, TFF1, OSBPL1A, GSN, ACD, RABEP2, S100A11, MAGEA12, ABHD17A, GSTA4, SNCA, ATP6V0D1, CXCL10, SLF2, PINK1, PI4KA, GAREM1, CKM, IRAK1, KCNK3, COL6A1, CSF1R, PYCARD, VARS1

Decreased expression (250):
HS2ST1 SSBP2 TFPI CXCL14 S100A8 CA12 RARRES1 IGFBP5 CXCL2 CHI3L1 MMP12 NMU CXCL3 ITGAE LY75 MT1X LYZ CYP1B1 PRKAR2B LXN CNN3 CMPK1 CCL20 MT1G PPBP
MT1H PI3 CXCL8 SELENOF VCAM1 S100A7 PITX3 CHPT1 S100A9 FAM162A POU2AF1 LCN2 CD52 DNAJA3 EFEMP1 ALCAM MT1HL1 ADM EAF2 SSX2IP KYAT3 MT1F HNRNPL CAPZA2 BCL10
DIRAS3 MMP9 VNN1 JCHAIN PF4 H2AZ2 ITGB3BP LSM5 SPTSSA FRZB PCP4 CEMIP ARPP19 PHF20 TXNDC9 PPP2R3C NVL HSPA13 DLEU1 NPM3 GNG11 RCN2 GSTM3 THBS1 F5
LEPR CDKN2C CD27 MCUB ERAP1 MS4A1 RNF5 RGS4 PRKACB CSF2RB LOX TCL1A PDCD10 TBC1D15 TSNAX AMD1 MOCS2 AKAP8 GCA HBD IL6ST CIAO3 LOXL1 TNC CMAHP
DCK ATP6V1A PRKD3 BMI1 CEACAM5 VCAN GAP43 SERP1 COCH LTBP1 CSTA CHST15 TBL1XR1 FBXO11 MMD LRRC8B STC1 HBB WTAP ADI1 UAP1 LEFTY1 SH3GLB1 LRRC40 OLFM4
PHTF2 PRDX3 IGFBP1 MAN1A1 MSMO1 GLOD4 SEC23A H2AC6 PIGK PDZD8 PDP1 SNRPG SLC39A8 TMEM14B SATB2 CLEC2B ACTR3 MUC4 CTBS ARHGAP32 TMEM50B RDH11 PID1 CA2 CXCL1
PITX1 SELENOT PPM1B SELENOW DPYD RUBCNL P2RX5 WIF1 EVI2A PHACTR1 FAM171A1 ATF1 COXFA4 CXADR IDH2 ZNF226 CXCL5 CTNNB1 PLA2G4A ZCCHC10 MCFD2 H1-2 FBXO3 C1GALT1 PSD3
F2RL1 PPP1R3C PEX2 TMEM158 THY1 RPA3 SERPINB9 DPEP1 RGS13 RCAN1 NTS CD46 RSL24D1 NPY CNIH4 SFXN1 ITGA2B EEF1E1 SRP9 HERPUD1 GMDS PRG2 ORC4 TMEM38B DCXR
GBE1 DAXX ZNF329 HSPE1 FADS1 FCER1A FOXO1 ARG2 TMEM106B CR2 TMX1 DUOX2 THBS2 SCRG1 CDC42 AK4 GJA1 COMMD8 RAB29 TLK1 CXCL12 SOX9 MEN1 SNAP23 VTCN1
HOXC6 NDUFB5 PLOD2 SELL PPP1R16B MRPL49 CHRNA3 APIP ANO3 CALML3 CFI PLAAT4 CRIPT ACAT2 NHS SS18L2 CSGALNACT1 MT3 MT2A BUB3 SRPRB CYP4F3 HLA-DOB NRN1 DEPTOR

Gene set: SCNN1G
sodium channel, non voltage gated 1 gamma subunit. Nonvoltage-gated, amiloride-sensitive, sodium channels control fluid and electrolyte transport across epithelia in many organs. These channels are heteromeric complexes consisting of 3 subunits: alpha, beta, and gamma. This gene encodes the gamma subunit, and mutations in this gene have been associated with Liddle syndrome. [provided by RefSeq, Apr 2009] (NCBI Entrez Gene Database, 6340)
Link: https://ncbi.nlm.nih.gov/gene/6340
